Gene list: CRCGN015_MCF10A_48H:O14
Species: Homo sapiens
Database: Harmonizome dataset Carcinogenome Chemical Perturbation Carcinogenicity Signatures
Description: catechol 32.97 um perturbation at 48 h in MCF10A (Carcinogenome)
Set type: small molecule perturbation
Association: gene-small molecule perturbation associations by differential expression of gene following small molecule perturbation
Measurement: gene expression by L1000 assay

Increased expression (6):
ADGRE5, ALDOC, PHKA1, RNPS1, CCP110, HJURP

Decreased expression (4):
COG7, MAPK13, PSMD10, OAT
